Organism: Homo sapiens
Source: CM4AI KOLF21J CRISPRi Gene Perturbation Atlas, Harmonizome

Up-regulated genes (198):
PROX2, KCNK15, SPATA31A1, OLAH, ERP27, EZHIP, SERPINA11, SLC22A8, MS4A6E, GPR132, GATA6, FGF7, SLC38A3, PKDREJ, ACER1, LILRA5, TMEM135, MLN, CYP3A4, CRPPA, TGM5, LY6L, ALAS2, FAM177B, STX16,
TIE1, PRRX1, TNNT3, OR14A2, DYNC2LI1, MEIKIN, NGB, FAM13B, EHD4, SPMIP1, OR5V1, XXYLT1, ALDH8A1, BMP5, CYP4A22, PITX1, ASCC2, KRT13, MAGEB3, NHERF4, PRLHR, HLF, ASIC4, CD300LG, EXOC1L,
STEEP1, ZPLD1, BOK, GALR2, B4GALNT1, MATR3, CADM1, AFMID, CYP3A43, LRRC31, GPR22, GK3, PPP1R14D, KHDC3L, NNT, TPH1, RHOJ, MGAM2, TGM7, JCHAIN, PLBD1, MDFIC2, FAM25A, EXOC3L4, PMCH,
GGTA1, CCDC42, DBH, TTR, ENGASE, RNF114, F7, FAM90A11, SPAG6, SORL1, HEPN1, IFNE, DHX40, AHNAK2, OR10A2, RPEL1, TRMT44, IQCF2, MS4A7, RPA4, CHTF8, ENTPD2, CMTM5, MT4, ANLN,
ASB4, SIM2, IDH1, GDF10, OR56A1, SPMAP2L, ANGEL1, CALML6, OCM2, MS4A12, CPLANE1, CLDN2, GPR85, BAG4, LCNL1, CLEC18B, H3C6, MYO1G, CST7, GPR84, PRR15L, SMIM24, OR9G4, PSG5, FAM221B,
PATL1, RASA4, SPINK4, KNG1, NCKAP1L, CASKIN2, VSTM2A, IL5RA, OR4D9, NR0B1, H2BW2, SPINK9, ECPAS, CD93, DNAAF8, SPRR2A, MBOAT4, ADGRL4, PHOSPHO1, SERTM2, TMEM51, IKZF2, OR2D3, PCDHA7, SPC25,
PACS1, OR9A4, TIMM17A, CSRP3, CRYGS, PRMT3, BANF2, BTC, AVEN, PRF1, SLITRK5, TOM1, ARR3, ZCCHC12, LTB, STARD8, TRIM29, CFD, IREB2, LTB4R2, OR1A1, NXPE1, SHISA8, AMHR2, TMEM82,
OC90, NLRP6, BMP4, PLAAT2, MAB21L1, HNF1A, CCDC57, ATXN7L3B, LRP8, TSPAN1, TFEC, C18orf32, BCR, AVP, GPR68, CYP2D6, TTC14, HBA2, FOLR1, S100A6, PILRB, POTEF, TLE6

Silenced gene: ZHX3
